Set: Hydrocortisone-56 mg/kg in Corn Oil-Rat-Heart-3d
Species: Rattus norvegicus
Database: Enrichr library DrugMatrix
Set type: genes differentially expressed in rat or human cells and tissues after a compound
Resource: https://ntp.niehs.nih.gov/drugmatrix/

Up-regulated or higher (321):
Ppp1r18, Prph, Mfn2, Cavin2, Larp4b, Mlip, Ndufa5, Mdh1, Park7, Decr1, Irx4, Mrpl41, Slc35f5, Banf1, Lage3, Nexn, Mylk3, Oas1k, Vps51, Mapk8ip1, Plxnb1, Casq2, Echs1, Ptges2, Faap24,
Ppp2ca, Dram2, Tmem147, Tnrc6a, Popdc1, Glod5, Pdlim3, Herpud1, Fhl1, Pts, Etfb, Plin3, Stat3, Slc22a1, Ppfibp1, Egln1, Ndufs2, Trak2, Ndrg4, Ppp3r1, Ptpn11, Rnf5, Mrps5, Micos10, Ptp4a3,
Tcp11l2, Qsox1, Mrps24, Slc25a20, Tcea3, Sdhb, Ppif, Nisch, Myl3, Ciapin1, Pcca, Srsf5, Cpt2, Ppp1cb, Immt, Rtl8a, Cox7b, Eif5, Eml2, Parp1, Neurl2, Uba3, Pdk4, Map1a, Slc16a1,
Ccl6, Arhgap44, Rpl29, Bfar, Ngdn, Folr1, Baat, Bola3, Ivns1abp, Atp5mc2, Lgals3bp, Ndufb11, Ppp2r1b, Isca1, Pgm1, Ndufb10, Hspa4, Klhl41, Dapk1, Ucp2, Mrpl42, Sorbs2, Dlat, Swi5, Crat,
Hcfc1r1, Baiap2, Hmga2, Ak3, Lman1, Atp5pb, Ctsd, Ccdc28a, Cd36, Selenop, Cyp4b1, Tfg, Ckm, Dusp7, Nptxr, Mrpl16, Tmem50b, Mrpl15, S100a9, Timp4, Araf, Inhbe, Mtus1, Khk, Abhd18,
Dhrs1, Gbe1, Pfdn1, Hrc, C1qbp, C1qc, Plbd1, Kmt2b, Chrna1, Itga7, Acss2, Mfge8, Hltf, Fxr2, Anxa5, Gpihbp1, Pde4dip, Yaf2, C1qb, Lmcd1, Trim28, Ddit4l, Pcsk7, Nlgn2, Vamp5,
Atp5po, Fech, LOC100125365, Serpina3n, Rab11b, Gal, Suclg1, Oxa1l, Ubl4a, Iqsec2, Rere, Mllt6, Gadd45a, Nudt3, Tnfrsf12a, Gpsm1, Acta1, Arl6ip5, Uqcrh, Klc1, Cdip1, Ibsp, Tmem14c, Hmgn3, Srrm2,
Psma1, Uqcc1, Tnfsf12, RGD1561117, Sert1, Idh3a, Bckdhb, Isoc2b, Rnf10, Spink8, Clic2, Clic5, Rasl10b, Kiaa1191, Cox10, Dsp, Arid2, Abtb2, Ndufb5, Rexo2, Slc4a3, Atp5f1c, Prodh1, Stard7, Mdh2,
Tacr1, Acadvl, Smad5, Pklr, Anp32e, Crybb1, Acot13, Psmb7, Mrps18b, Scp2, Etf1, Atp5mc1, Ptgr2, Plec, Slpi, Acaa2, Lypla1, Dhrs11, Ipo7, Snw1, Napa, Ghdc, Aifm1, Pgk1, Timm23,
Pecr, Trim63, Ptgds, Dnpep, Bzw2, Bpnt1, Ldha, Hk1, Nudt4, Fitm2, C20h6orf136, Agl, Clpx, Cox6a2, Alas2, Mcee, Mrps7, Atp5f1a, Rpl6, Idh3g, Hipk2, Bhlhe41, Rtn1, Hacd1, Hand1,
Shank3, Uqcc2, Pabir1, Rhot1, Pacsin3, Nudt7, Acadl, Tnni3, Sorbs1, Ndufs7, Pnpla2, Mgp, Got2, Rbpms2, Prdx2, Dusp2, Cycs, Ybx3, Zdhhc4, Gatad2b, Mybpc3, Wbp2, Ldhal1, Mgat3, Hspb7,
Mrpl30, Gja1, Dst, Slc25a4, Tst, Popdc2, Eci3, Coa5, Tep1, Hal, Aqp7, HIST1H4B, Cdkn1a, Sdhd, Rad23b, Ca14, Mag, Sult1a1, Vipr1, Isg20l1, Mrps16, Mypn, Alpk3, Tnni3k, Ezr,
Atp5mc3, Lrg1, Gstp1, Cs, Hbs1l, Fam162a, Atp5f1d, Pitpnb, Arl8b, Clcn1, Chst10, Mims1, LOC120102456, Tfrc, Slc25a3, Tns1, Sec31a, Lyve1, Nap1l4, Fkbp5, LOC120101643

Down-regulated or lower (279):
Acadm Sulf2 Rps20 Col6a1 Fbln5 Tpt1 Tm9sf2 Rrad Tsen34 Uap1l1 Col14a1 Cox8b Rps10 Tppp3 Atf3 Coq10a Usp14 Cacna2d1 Zeb1 Rbis Vdac3 Rps17 Rpl10 Cnn3 Agrn
Sod1 Hmgn1 Sparc Ppa1 Eln RGD1565157 Postn LOC690109 Rps15 Cryab Klf4 Npm1 Stt3b Anapc11 Flna Ddi2 Ndufb8 Dusp3 Pcolce Tgfb3 Myh9 Dlc1 Rack1 Spcs3 Golga7
Adam15 Apoo Mrpl18 Pcbp1 Rps19 Selenow Enpep Ccdc141 Fabp1 Emc2 Palm2akap2 Wdr13 Tle5 Ostf1 Rhoc Slc38a2 Myadm Itgbl1 Hmgb1 Hopx Akr1b1 Tmed7 Akt1 Fabp4 Fbxw5
Cstb Cxcl9 Zbtb7a Nrep Tmem126a Jam2 Urod Rps11 Ldb3 Mpc1 Hprt1 Ndufa3 Cxcl12 Kcnt1 Rrp7a Fth1 Il6st Hspe1 Ehd2 Cidea Phldb1 Csde1 Ltbp4 Dyrk2 Btbd1
Ccdc80 Rpl32 Cox5a Uqcrc2 Serbp1 Vim Macrod1 Nnt Csrp3 Txnip Sparcl1 Sdcbp Trak1 Cxxc5 Tmed9 Sln Ppp3ca Plbd2 Ada Col4a1 Arhgap21 RT1-Da Slco2b1 Phlda1 Plk2
Selenof Cfl1 Ccl5 Tln2 Cdc50a Tpm2 Igfbp3 Cd63 Xpo7 Anapc5 Gpc1 Plpp3 Slain2 Use1 Tspan3 Tcf4 Vdac2 Fkbp1a Tbca Lum LOC100910973 Rps6 Klf6 Doc2g Sub1
Psme2 Fyttd1 Sptbn1 Cavin3 Galnt2 Anxa1 Btf3 Trim35 Arhgap18 Pnrc1 Akr1a1 Nrbp2 Ywhah Fndc1 Cpne3 Nek7 Jtb Fmnl3 Il2rg Psma6 Pxdn Ikzf5 Cd74 Tmem82 Htra3
Ybx1 Mxd4 Cdh13 Ctnnal1 Pccb Hspb6 Plcg1 Hnrnpm Tsc22d4 Ltap1 Fos Bri3 Tubb5 Stx4 Rps3a Snrpel1 Zfx Depp1 St3gal6 Acta2 Igfbp5 Nid2 Psmb3 Glul Hspa5
Prkar1a Churc1 Icam2 Spop Btg2 Calm2 Scn7a C18h18orf32 Chchd3 Col4a5 Psme1 Fabp2 Dcn Hadhb Retsat Ugp2 Stk10 Aoc3 Col6a3 Col5a1 Apln Nomo1 Hspa8 Tpm1 Plxnd1
Lmod2 Nfib Kdelr2 Marcks Cav1 Atp1b1 Vegfa Rps8 Calm3 Tln1 Lamb1 Tmod1 Tuba1b G0s2 Tagln2 Ldhb Pgap6 Optn Sh3bgr Gask1b Ccnt2 Arl2bp Mtarc2 Itm2c Mef2a
Tpm4 Git2 Rpl23 Cd48 Rhoa Rcn3 Nme2 Abi3bp Tmem50a RGD1561181 Mmp2 Cdv3l1 Apoa1 P4hb Bag3 Abra Tubb4b Cdc42 Ets1 Rpl39 Loxl1 Htra1 Tmod3 Mfap5 Pacc1
Rnpep Tmem38a Ndufb7 Tmem204
